Organism: Homo sapiens
Source: Enrichr library Proteomics Drug Atlas 2023
Set type: proteins whose abundance changes after treatment with a compound
Resource: https://www.nature.com/articles/s41587-022-01539-0

Up-regulated or higher (146):
ABHD15, ABHD18, ABHD5, ABITRAM, ACTG1, ACVR1B, ADM, ANKEF1, ANKRD36, ANO8, ARL13B, ARL6IP6, AXIN1, AXIN2, AZGP1, BCLAF3, BLOC1S3, BMP8A, C2CD4C, CALU, CBX7, CCDC102A, CDC26, CDK11A, CDK19,
CEP104, CHCHD1, CLN3, CLU, COL14A1, COPS7B, CPTP, CREB3L2, CRIM1, CYB561, CYBA, DAAM1, DCAF5, DDX60, DHDDS, DUSP6, EFCAB7, EPHA5, ERC2, ERO1B, FABP6, FAM120C, FAM199X, FAM219A, FBXO41,
FBXO44, FGB, FN1, FRRS1, FUNDC2, GK5, GORASP1, GPR179, GRK5, GUCD1, HAS3, HECA, HEXD, HIVEP1, HMGCR, HS6ST1, HYAL2, IGFBP3, INPP5J, JPT1, KIAA1191, KIZ, LDLRAP1, LIMCH1, LMTK2,
LSM11, M6PR, MAGEA2, MAGEA6, MAP3K11, MCM9, MED12L, MERTK, MISP3, MLXIPL, MPDU1, MT1X, MTHFD2L, MTRF1, MYLK, MYO18B, NAP1L1, NDUFA11, NIPA2, NLGN2, NUS1, OTC, PAIP2, PALB2, PCBD1,
PCBD2, PIR, PLEKHA7, PLPP3, POC1A, POF1B, PREX1, RHOQ, RPL23, SBSN, SCD, SERF2, SFXN5, SGSH, SLC16A6, SLC23A2, SLC6A8, SPATA33, SPIDR, SPSB3, SQLE, SREBF2, STARD3NL, TAB3, TIMM13,
TMEM135, TOR2A, TRIM62, TSSC4, VGLL4, VWA3B, XRCC5, ZBTB45, ZC3H12C, ZDBF2, ZEB1, ZFHX4, ZFYVE28, ZNF114, ZNF205, ZNF35, ZNF354B, ZNF518B, ZNF552, ZNF706, ZNF761

Down-regulated or lower (144):
- ZNF580 (zinc finger protein 580)
- VDR (vitamin D receptor)
- CHCHD4 (coiled-coil-helix-coiled-coil-helix domain containing 4)
- BLOC1S6 (biogenesis of lysosomal organelles complex 1 subunit 6)
- SH3RF2 (SH3 domain containing ring finger 2)
- SNX29 (sorting nexin 29)
- NOVA1 (NOVA alternative splicing regulator 1)
- TMSB10 (thymosin beta 10)
- PTMS (parathymosin)
- ZNF791 (zinc finger protein 791)
- ZBTB43 (zinc finger and BTB domain containing 43)
- HINT2 (histidine triad nucleotide binding protein 2)
- CIAO2B (cytosolic iron-sulfur assembly component 2B)
- ZSCAN5A (zinc finger and SCAN domain containing 5A)
- POLR3K (RNA polymerase III subunit K)
- RPLP1 (ribosomal protein lateral stalk subunit P1)
- TPM1 (tropomyosin 1)
- DMTN (dematin actin binding protein)
- PEX19 (peroxisomal biogenesis factor 19)
- GXYLT1 (glucoside xylosyltransferase 1)
- LINS1 (lines homolog 1)
- ADSS1 (adenylosuccinate synthase 1)
- RWDD1 (RWD domain containing 1)
- MANEA (mannosidase endo-alpha)
- SPEG (striated muscle enriched protein kinase)
- GJC1 (gap junction protein gamma 1)
- HKDC1 (hexokinase domain containing 1)
- SEMA4G (semaphorin 4G)
- BBS1 (Bardet-Biedl syndrome 1)
- UBQLN1 (ubiquilin 1)
- SELENOW (selenoprotein W)
- SNX13 (sorting nexin 13)
- GLRX5 (glutaredoxin 5)
- MIER2 (MIER family member 2)
- BRK1 (BRICK1 subunit of SCAR/WAVE actin nucleating complex)
- UCHL5 (ubiquitin C-terminal hydrolase L5)
- HGH1 (HGH1 cochaperone)
- RPL10 (ribosomal protein L10)
- SLC25A36 (solute carrier family 25 member 36)
- UBE2W (ubiquitin conjugating enzyme E2 W)
- KLHDC10 (kelch domain containing 10)
- IFI30 (IFI30 lysosomal thiol reductase)
- COX5A (cytochrome c oxidase subunit 5A)
- ETAA1 (ETAA1 activator of ATR kinase)
- MIIP (migration and invasion inhibitory protein)
- MED18 (mediator complex subunit 18)
- ISL2 (ISL LIM homeobox 2)
- GON7 (GON7 subunit of KEOPS complex)
- ENC1 (ectodermal-neural cortex 1)
- DDN (dendrin)
- BOLA1 (bolA family member 1)
- N4BP2 (NEDD4 binding protein 2)
- UQCRH (ubiquinol-cytochrome c reductase hinge protein)
- ABHD17C (abhydrolase domain containing 17C, depalmitoylase)
- BLOC1S4 (biogenesis of lysosomal organelles complex 1 subunit 4)
- YPEL5 (yippee like 5)
- BSDC1 (BSD domain containing 1)
- MYCBP (MYC binding protein)
- ERICH5 (glutamate rich 5)
- COA4 (cytochrome c oxidase assembly factor 4 homolog)
- PFDN4 (prefoldin subunit 4)
- PET100 (PET100 cytochrome c oxidase chaperone)
- SEMA3A (semaphorin 3A)
- RPE (ribulose-5-phosphate-3-epimerase)
- THAP1 (THAP domain containing 1)
- CALB2 (calbindin 2)
- ARHGEF35 (Rho guanine nucleotide exchange factor 35)
- TIMM10B (translocase of inner mitochondrial membrane 10B)
- ZNF250 (zinc finger protein 250)
- NUP62 (nucleoporin 62)
- IRF9 (interferon regulatory factor 9)
- WSB1 (WD repeat and SOCS box containing 1)
- USH2A (usherin)
- KMT2B (lysine methyltransferase 2B)
- UBL7 (ubiquitin like 7)
- HBB (hemoglobin subunit beta)
- DNAJC1 (DnaJ heat shock protein family (Hsp40) member C1)
- PLEKHG1 (pleckstrin homology and RhoGEF domain containing G1)
- ALKBH5 (alkB homolog 5, RNA demethylase)
- NUCB2 (nucleobindin 2)
- PRKCH (protein kinase C eta)
- ANKRD22 (ankyrin repeat domain 22)
- MYL3 (myosin light chain 3)
- PCGF3 (polycomb group ring finger 3)
- DYNLRB1 (dynein light chain roadblock-type 1)
- POLR2J (RNA polymerase II subunit J)
- LSM1 (LSM1 homolog, mRNA degradation associated)
- LYST (lysosomal trafficking regulator)
- OBSL1 (obscurin like cytoskeletal adaptor 1)
- NCBP2AS2 (NCBP2 antisense 2 (head to head))
- HERC6 (HECT and RLD domain containing E3 ubiquitin protein ligase family member 6)
- FAM53B (family with sequence similarity 53 member B)
- SET (SET nuclear proto-oncogene)
- MIF (macrophage migration inhibitory factor)
- MYBPC2 (myosin binding protein C2)
- NFYB (nuclear transcription factor Y subunit beta)
- OSBPL1A (oxysterol binding protein like 1A)
- UBQLN2 (ubiquilin 2)
- PEA15 (proliferation and apoptosis adaptor protein 15)
- CALM2 (calmodulin 2)
- FAM20C (FAM20C golgi associated secretory pathway kinase)
- INPP5E (inositol polyphosphate-5-phosphatase E)
- MCRIP2 (MAPK regulated corepressor interacting protein 2)
- RNASEH2C (ribonuclease H2 subunit C)
- CLTA (clathrin light chain A)
- SGTB (small glutamine rich tetratricopeptide repeat co-chaperone beta)
- DUSP5 (dual specificity phosphatase 5)
- MYL6 (myosin light chain 6)
- MROH6 (maestro heat like repeat family member 6)
- ZNF776 (zinc finger protein 776)
- PIH1D1 (PIH1 domain containing 1)
- CAPNS1 (calpain small subunit 1)
- TTBK2 (tau tubulin kinase 2)
- HPCAL1 (hippocalcin like 1)
- RTN1 (reticulon 1)
- RNF223 (ring finger protein 223)
- PHLDA2 (pleckstrin homology like domain family A member 2)
- PLAUR (plasminogen activator, urokinase receptor)
- SLC43A3 (solute carrier family 43 member 3)
- TFG (trafficking from ER to golgi regulator)
- IQCE (IQ motif containing E)
- TAB2 (TGF-beta activated kinase 1 (MAP3K7) binding protein 2)
- DBNL (drebrin like)
- ASPHD2 (aspartate beta-hydroxylase domain containing 2)
- TRO (trophinin)
- RPL36A (ribosomal protein L36a)
- SLC41A2 (solute carrier family 41 member 2)
- ATXN7L3B (ataxin 7 like 3B)
- ZNF653 (zinc finger protein 653)
- DENND11 (DENN domain containing 11)
- MED10 (mediator complex subunit 10)
- CLNS1A (chloride nucleotide-sensitive channel 1A)
- ATP5IF1 (ATP synthase inhibitory factor subunit 1)
- UNC5B (unc-5 netrin receptor B)
- TARDBP (TAR DNA binding protein)
- MOCS2 (molybdenum cofactor synthesis 2)
- FZD3 (frizzled class receptor 3)
- FASTK (Fas activated serine/threonine kinase)
- GGACT (gamma-glutamylamine cyclotransferase)
- FAM241B (family with sequence similarity 241 member B)
- MXRA7 (matrix remodeling associated 7)
- ZNF92 (zinc finger protein 92)
- PGRMC1 (progesterone receptor membrane component 1)
- ZNF805 (zinc finger protein 805)

Gene set: Tideglusib
